# CPC006 SW480 6H-ct-200783-10.0

Organism: Homo sapiens
Source: Enrichr library LINCS L1000 Chem Pert
Set type: genes differentially expressed after treatment with a drug or compound
Resource: https://clue.io/

Up-regulated or higher (75):
AAGAB ACOT9 ADAMTS8 ADH5 ANKRD12 ASPN BIRC3 BPESC1 BRD3OS C1orf54 C5 CASKIN2 CASP1 CAT CCL25 CD44 CD81 CEP68 CLCNKB CLU COIL CSK DBH DDX10 DICER1
DUS1L DUT DYRK2 EGFR ENSA ENTREP3 EP300 EXOG FOXC2 GCFC2 GP2 GRIK1 HSPH1 HTR5A IL17RC KCNJ12 KDM3A KIF17 KLHL26 LSM14A MAP3K7 MARS1 MELK MIA2 NR0B1
NR0B2 NUDT21 OXA1L PATJ PHC1 PHGDH PLIN3 PLPBP PPP2R5B PTK2B PTPRC RRAGA SLC19A4P SLC27A3 TAF4 TERF2IP TM4SF1 XK XRCC4 ZKSCAN5 ZNF10 ZNF783 ZNF821 ZNHIT2 ZNHIT6

Down-regulated or lower (51):
AFM, AK2, AKT1, ALDH18A1, ALDH1B1, ALPL, APMAP, APOA1, APOC4, ARMH3, ATG12, ATP2A3, B4GALT3, C1QB, CALD1, CARTPT, CCDC25, CD164, CDC14B, CENPM, CEP85, CHRNG, CLN5, DTNB, EIF4EBP1,
ENPP1, EPHX2, FAM149B1, FASTKD2, FEZ2, FGA, FGFR3, FKBP4, GABRA4, GM2A, GNAT1, HAT1, HEATR1, HLA-DRA, HNRNPH2, HS3ST1, MAP3K12, NOP14-AS1, NR4A3, PPIL2, PSMD10, PUM2, RETREG2, RFX5, SESN1,
TMEM230
